Ropivacaine (hydrochloride monohydrate)_HEC-1-A
Homo sapiens, Harmonizome dataset Tahoe Therapeutics Tahoe 100M Perturbation Atlas

Ropivacaine (hydrochloride monohydrate) perturbation in HEC-1-A cell line (Tahoe Therapeutics)

Set type: drug perturbation
Association: gene-drug perturbation associations by differential expression of gene following drug perturbation
Measurement: gene expression by RNA-seq

Increased expression (100):
FLNA, ANKRD36, UBC, SMAD3, FLNB, EEF2, TTC3, SFPQ, P4HB, HIVEP2, EIF4A2, HNRNPH1, CTNNA1, DSCAM, RANBP2, MYH9, AFDN, BIRC6, GARS1, ITPR3, USP9X, RBM5, CDK5RAP2, SRSF1, ACTN4,
ECPAS, PCBP2, UBR5, SMCHD1, FUBP1, APLP2, KDM6A, TBL1XR1, PPP1R15A, OGA, UBR4, CCNL1, CEP192, SPTAN1, HNRNPDL, YWHAG, RNF213, HNRNPA1, LUC7L3, AMOTL2, PICALM, ZFC3H1, TRIO, PTEN, ANKRD36C,
HELZ, SETX, ECT2, RBM25, POTEF, SON, LRCH1, EZR, RPSA, XPO6, ZNF638, TBCD, CTBP2, DDX3X, KIF1B, CCDC93, HNRNPC, MYEOV, ANKHD1, FNDC3B, AKAP9, UBA6, PRRC2C, PSME4, GIGYF2,
CEMIP2, SUPT5H, HSPA9, PDIA4, CRIM1, COPA, CTNNB1, ZFAND3, SCFD1, PLEKHB2, HSP90AB1, CCNY, SEC16A, CALU, SEC61A1, ZC3H11A, DIAPH1, PSMD11, HSPA5, DNAJC5, ZNF644, UBP1, BTAF1, ZNF207, CALR

Decreased expression (100):
GAPDH DCBLD2 RPS6 RPL35A TPT1 PTMA TMSB10 RPS8 ALCAM FTL MKI67 HSP90AA1 RPL12 RPL23 RPLP1 S100A10 RPL34 RPLP0 TMSB4X RPL19 IGFBP3 S100A9 CCND1 MT2A RPS19
TPM4 B2M RPL31 S100A6 RPL26 PKM GNAS VCL RBMS3 YWHAZ TPI1 RPL32 ANXA2 RACK1 RPL35 RPS14 MACROD2 RPS24 ACTG1 BPTF RPS27 RPLP2 PSD3 LRRFIP1 RHEX
FTH1 LPP EIF1 DSG2 RPS2 SSH2 H1-0 HMGB1 AKAP12 RPS25 RPS16 RPL11 RPS5 LDHA ASPH LAMB3 AHNAK SIPA1L3 RPS13 RPS21 RPS11 RPS12 RAD51B PRELID2 ENO1
DLC1 FAM162A SVIL PCED1B RPS20 SH3KBP1 KPNB1 RPS4X RPS29 LAMA4 WWOX HSPD1 RPS23 BICD1 VDAC1 SCD RPL28 CDCP1 CD44 YWHAB RPL7A ABCC3 HMGA2 RPL36A TANC2
